# Verapamil

Organism: Homo sapiens
Source: Enrichr library LINCS L1000 Chem Pert Consensus Sigs
Set type: genes differentially expressed after treatment with a drug or compound
Resource: https://maayanlab.cloud/sigcom-lincs/#/Download

Up-regulated or higher (247):
ABAT, ACACA, ADI1, AEBP1, ALOX5, ANKRD49, ANXA3, ARG2, ARHGEF3, ARNT2, ASPM, ATAD2, ATP7B, ATXN10, AURKA, AUTS2, BASP1, BID, BMI1, BMP4, BRCA1, BRD4, C1QB, C2CD2, CAPZA2,
CAST, CBFA2T2, CBX1, CBX5, CCDC86, CCL2, CCNA2, CCNB2, CD40, CD52, CDC20, CDC25B, CDC27, CDCA4, CDKN2C, CEMIP, CENPF, CFD, CH25H, CHGB, CHN1, CHTOP, CIAO3, CKB, CKS1B,
CLC, CLGN, COCH, CPE, CSGALNACT1, CSRP1, CXCL5, CYFIP2, CYP1B1, DACH1, DBN1, DEK, DEPDC1, DLD, DLGAP5, DNAAF5, DPYSL2, DPYSL3, DTL, DUOX2, EDNRA, EVI2A, EXOSC4, F13A1, FABP5,
FABP6, FADS1, FADS2, FRZB, FUCA1, GABRE, GALNT3, GCA, GNA11, GNAS, GNG10, GNG11, GPATCH8, GREM1, GSTM3, GTF2IRD1, GTSE1, GUCY1A1, HAT1, HMGCS1, HNRNPR, HSPH1, IARS2, IFRD2, IGFBP5,
IL13RA2, INPP5A, IPO5, IQCE, ISL1, JAKMIP2, KANK2, KCNK3, KDM3B, KIF18B, KLK2, KMT2A, KRT18, KRT19, LAMB1, LBR, LCMT2, LIMCH1, LMO3, LPAR6, LSM5, LSM8, LTF, LXN, LYZ,
MAGEA3, MAP3K5, MCUB, MDK, MFF, MGAT2, MMP16, MN1, MRPL9, MRTFB, MXRA7, MYLK, NBEA, NCAM1, NCAPD3, NDC80, NDN, NDUFA5, NEFH, NEK2, NELL2, NFATC3, NKX2-2, NLGN4X, NME4,
NPTX2, NPY, NUAK1, NUSAP1, OLFM4, ORC4, PCDH9, PCP4, PCSK1, PENK, PGAM1, PIP4K2B, PKIA, PLK1, PLP2, PLPPR1, PNMA1, POMZP3, PPP2R5C, PPP3CA, PRKCA, PRKCB, PRKD3, PRUNE2, PSRC1,
PXDN, RAB13, RAB5C, RAD51C, RAI2, REG1B, REG3A, RHOBTB3, RNASET2, RNF144A, RPS4Y1, RPS6KA1, RTN1, S100A9, SAC3D1, SAMSN1, SAP30, SC5D, SCG2, SCG3, SCGN, SDC2, SELENOP, SGCE, SLC1A1,
SLC25A14, SLC25A46, SLC2A5, SLC38A1, SMAD1, SNAP25, SOBP, SORD, SOX11, SOX9, SP3, SPOCK1, SRGN, SS18L2, SSBP2, SST, SV2C, SYNM, TACC3, TAGLN3, TARP, TBC1D16, TFPI2, TGFB1, TGM2,
THAP11, TIMM9, TMEM100, TOB1, TSPYL5, TXNDC9, TYROBP, UBE2E3, UBQLN2, UBR7, UCP2, UNC119B, USP1, UTP18, WASF1, WLS, WTAP, ZCCHC14, ZFHX4, ZHX2, ZNF423, ZNF43

Down-regulated or lower (242):
ACADVL, ACTA1, ADH1B, ADM, AGPAT2, ALDH3A2, ANXA9, AQP5, AREG, ATF3, ATF4, ATP2B4, AVPI1, BAG3, BBOX1, BIN1, BTG1, CA12, CA4, CADM1, CALR, CAPN3, CCNL1, CDKN1A, CDKN2A,
CES1, CHAC1, CHI3L1, CHP1, CITED2, CKM, CLEC3B, CLIC3, CLNS1A, COL5A2, COL6A3, COL9A3, COXFA4L2, CPM, CRABP1, CRHBP, CRYAB, CTH, CTSE, CTSV, CYB5R1, CYB5R2, CYP4B1, DCPH1, DDIT3,
DDIT4, DDX21, DEPP1, DNAJA3, DNAJB2, DUSP5, DUSP6, ECM1, EDN3, EHD2, EIF5, EMP1, ENO3, EPHX1, ERAP2, ESR1, FBLN5, FGG, FMO2, FN1, FOLR1, FOSB, FXYD3, GABRP, GPX1,
GREB1, GSTP1, GTPBP2, HAL, HDAC6, HERPUD1, HMOX1, HOPX, HP, HPS5, HSPA6, HSPB6, ICAM1, IDO1, IER3, IER3IP1, IER5, IFI27, IFRD1, IL32, IL6R, IPO13, IPO7, IRF7, ISG20,
KLF4, KLF6, KLHL21, KRT14, KRT16, KRT17, KRT23, KRT5, KRT6A, KRT6B, LETMD1, LGALS3, LHFPL6, LMCD1, LSR, LYN, MAFF, MAST4, MFGE8, MGLL, MIA, MICAL1, MLPH, MRPS16, MSLN,
MSX1, MT1E, MTHFD2, MUC5B, MYOZ2, MZB1, NCK1, NES, NEU1, NFKBIA, NPEPL1, NPIPA1, NPIPB3, NPR3, NR1H2, NRN1, OLFML2A, OPHN1, OPN3, ORM1, OSBPL1A, OXA1L, P2RX4, PALMD, PCK2,
PCYOX1, PDE4DIP, PDLIM1, PELI1, PER2, PHLDA2, PIR, PLA2G10, PLAAT3, PLAUR, PLK3, PLS3, PMAIP1, PMEL, POPDC3, POSTN, PPP1R15A, PRKCQ, PRSS12, PTN, PTPRE, RAB11FIP1, RABAC1, RBM34, RFTN1,
RGCC, RGS2, RGS20, RIOK3, RMND1, RND1, RRAD, RRAS, RRBP1, S100A14, SALL1, SAT1, SCD5, SCGB1D2, SCGB2A1, SCGB2A2, SDC4, SELENOW, SERPINA1, SERPINA3, SERPINA5, SERPINB1, SERPINB2, SERPINB5, SERPINE1,
SFN, SFTPA2, SFTPB, SFTPD, SIK1, SLC16A6, SLC2A3, SLC34A2, SLC47A1, SLC75A1, SLPI, SLURP1, SNAI2, SPATS2L, SRSF5, SS18L1, STC2, STX16, SWAP70, TACC1, TACSTD2, TALDO1, TFF3, THBS1, TMEM230,
TNFAIP3, TNNC1, TNNI1, TP53I3, TRAF3IP2, TSC22D3, TTN, TUBB2A, TXN, TYRP1, UGP2, VAV3, VEGFA, WIF1, XBP1, ZFAND5, ZFP36
